Organism: Homo sapiens
Source: CM4AI KOLF21J CRISPRi Gene Perturbation Atlas, Harmonizome

Up-regulated genes (227):
C1orf54, ZNF57, FAM240B, DNAJC22, C2CD4A, LIMS4, GPR52, HERC5, RALGDS, LGI2, OR2J2, OR56B1, AP1M2, SOSTDC1, CMPK2, RGS10, SLC25A29, C4BPA, LY6H, PRH2, RHOJ, OR2L2, GTPBP6, GRB7, OLIG3,
SPDYC, IHH, C16orf46, OPRK1, DRC1, ANXA13, HCRTR2, PRSS36, OGDHL, FHAD1, CFAP210, MORC1, CNGB1, CCN5, CCDC9B, MKRN3, TF, MS4A4E, NAT9, NTSR2, MYLK2, NKX2-5, NMBR, ABHD15, CCDC183,
P2RX6, CBLN3, GOLGA7B, DXO, CFI, PARP11, STMN1, SNAPIN, ZAP70, ATP2B3, SSH3, FAM25C, PSMA8, TSPAN8, OR2AT4, PDC, CENPM, APELA, LHX2, VIPR2, IGFL3, POPDC3, FAIM2, SLC25A45, RAC1,
TMEM191B, VWA7, CPA3, PPIA, ZC3H11B, PPP1R16A, CLEC6A, CD27, ODF1, SCARB2, HELB, AXDND1, KLRK1, ASNSD1, DUS3L, SPDYA, IAPP, RAB44, TEX12, NMUR2, NRAS, CATSPERT, CYP20A1, TG, FAM90A1,
ANGPTL3, GATA3, COX6A2, A1BG, RAB9B, ANKRD30A, CIMIP4, TBX3, LAMB4, DPEP2, OXSR1, OSGIN1, SLC6A2, SRPRB, TRIM29, MAGEB1, DIP2B, MAP10, BSX, GPR35, RCHY1, MOG, SLC36A2, MAP1LC3C, ADTRP,
MSGN1, UNC93A, ABCA6, EBF2, TEX36, C1orf216, TMEM212, TBXA2R, SPHK1, PDE5A, CDKN2C, KLHL6, C19orf85, SCN10A, SHISA8, LEFTY2, ATG5, AIPL1, TMEM230, DRD2, CYP2C8, MRPL15, STK40, APOL3, LY6L,
KAZALD1, CBLIF, NAT1, NUDT21, CLIP1, H2BW1, XKR3, GOLGA8M, CFAP47, KHDC1L, GRAP2, GJB2, ABCC9, SIDT1, SMIM47, CYP2C9, ZFHX3, NEXN, PTPRA, CDK16, CLDN16, SMIM28, SRL, PHACTR2, AQP6,
ZNF705A, PKD1, ANGPTL5, KCNH3, RPL37A, SAG, PHF1, SLC26A9, RAMP3, CEACAM5, CHCT1, DLX2, LPAR6, PRSS55, CHRD, RARS1, TBX22, TMIGD1, CCL27, SCRG1, FOXC2, ATG2A, MIP, DEPP1, TTC8,
FBXO40, RPL6, OR2A25, MX1, STK32C, CPLX1, C15orf40, SPRR1B, BTLA, TGFBR1, LRRC25, CATSPERZ, HNRNPA1L3, CTHRC1, IGFN1, SIM2, LOX, APOC4, GABRA5, GAST, CELF6, RARB, TMED10, MDFIC, ATOH1,
AGR2, GNG5B

Silenced gene: RSRP1
